GSE237053_1_v_0_comt_human
Homo sapiens, Harmonizome dataset RummaGEO Gene Perturbation Signatures

u87 vc brain tumor cell line glioblastoma adherent epithelial cells lenti crispr vector control vs u87 ko brain tumor cell line glioblastoma adherent epithelial cells comt knockout (RummaGEO, )

Study: GSE237053
Link: https://rummageo.com/term-search?q=GSE237053
Set type: gene perturbation
Association: gene-gene perturbation associations by differential expression of genes across RNA-seq samples from NCBI GEO
Measurement: gene expression by RNA-seq

Increased expression (962):
AADAC, AANAT, ABAT, ABCB11, ABCC3, ABCC6, ABCG4, ABHD4, ABLIM1, ACAD10, ACE, ACOT11, ACSL5, ACSS1, ADAM10, ADAMTS13, ADAMTS15, ADAMTS19, ADAMTSL2, ADAMTSL4, ADAMTSL4-AS2, ADARB1, ADD2, ADGRD1, ADHFE1,
ADRA2C, ADRB1, ADSS1, AFAP1L1, AGBL4, AGPAT2, AGRN, AIG1, AKAP6, ALCAM, ALDH1L2, ALDH2, ALDH7A1, ALDH9A1, ALX4, ANGPT1, ANKRD53, ANKS1B, ANKS3, ANO2, ANO7, ANTXR1, ANXA10, ANXA8L1, AOPEP,
AP1G2, APLP2, ARCN1, AREG, ARF4, ARHGAP32, ARHGAP4, ARHGEF16, ARHGEF25, ARHGEF28, ARHGEF37, ARID4A, ARID4B, ARID5B, ARL10, ARTN, ASAP3, ASGR1, ATF6B, ATOH8, ATP2A1, ATP2A3, ATP8B1, B4GALNT1, BACE1,
BAHCC1, BCAM, BCKDHB, BCL9L, BCO1, BCORL1, BDH1, BDKRB2, BDNF, BHMT2, BIRC3, BPNT1, BSDC1, BST2, BTG2, BUD13, C11orf71, C12orf76, C16orf90, C1GALT1, C1QTNF5, C1RL, C1S, C2orf15, C5AR1,
C5orf15, CA14, CA5B, CACNG8, CADM1, CALCB, CALCOCO1, CARD16, CARNS1, CASP1, CASP10, CASP9, CBARP, CBLN2, CCDC136, CCDC146, CCDC200, CCDC3, CCDC40, CCDC83, CCDC85C, CCDC9B, CCNJL, CCR3, CD24,
CD38, CD40, CD9, CDC42EP3, CDCP1, CDH11, CDH2, CDH4, CDON, CDX2, CEACAM1, CELF5, CEP164, CFAP52, CFH, CFI, CH25H, CHI3L1, CHPF, CHPF2, CILK1, CILP2, CLDN15, CLSTN3, CMBL,
CMPK2, CMTM8, CNKSR3, CNN3, CNNM2, CNTNAP3, CNTNAP5, COL13A1, COL1A2, COL24A1, COL3A1, COL5A1, COL5A2, COL8A1, COL9A2, COLQ, CORO6, CPA4, CPE, CPNE8, CPT1C, CPZ, CREG1, CROCC2, CRYBG2,
CSF1, CSGALNACT1, CSMD1, CSP2, CTIF, CTRB1, CTRB2, CTSF, CTSO, CX3CL1, CXCL16, CYP26B1, CYP2A6, CYP2S1, CYTIP, DBH, DBNDD1, DCBLD1, DCC, DCLK2, DDHD2, DDIT4L, DENND1C, DENND3, DGKQ,
DHX58, DIO2, DIPK1A, DKK1, DKK3, DLL4, DLX3, DLX4, DLX5, DLX6, DMPK, DNAJC12, DNMT3A, DNPEP, DOK1, DOK7, DPAGT1, DQX1, DRC3, DSCAM, DUSP10, DUSP28, DUXA, DYSF, EDARADD,
EDIL3, EFEMP1, EFNB1, EFNB3, EGFL7, ELOA2, ENTPD2, EPB41L5, EPHB6, EPPIN, EPS8L2, ERAP2, ERBB2, ERFE, ERLEC1, ERVV-1, ESM1, EZR, F2R, F2RL2, FADS2, FAM107A, FAM110B, FAM117A, FAM163B,
FAM167B, FAM174A, FAM20B, FAM229A, FAM241B, FAM24B, FAM3D, FANK1, FBLIM1, FBLN1, FBLN7, FBP1, FBXL2, FBXO15, FBXO36, FBXW12, FBXW7, FCGR2A, FCHO1, FCHSD1, FFAR4, FGF13, FGF7, FGFRL1, FILIP1L,
FKBP11, FNBP1, FOXC1, FOXD4L6, FOXF1, FOXI1, FOXN3, FOXRED1, FRAT1, FRMD3, FST, FSTL1, FYRD1, FZD1, FZD2, FZD7, GAB2, GABARAPL1, GABRA3, GAGE2A, GALNT5, GAREM1, GARIN5A, GAS6, GASK1B,
GCA, GCNT2, GDF15, GDF6, GFAP, GFI1B, GINM1, GJB5, GJD3, GLB1, GLB1L2, GLI4, GLIS2, GMPR, GNA14, GNAI1, GNG7, GOLGA8F, GOLGA8J, GOPC, GPC1, GPC2, GPR37, GPR4, GRAMD2B,
GREM2, GRIA3, GRID2IP, GSDMB, GSDME, GTF2IRD2B, GYPE, H2AC19, H2BC21, H2BC5, H6PD, HAP1, HDAC6, HEMK1, HES2, HEY1, HHIPL1, HHIPL2, HINFP, HMGN3, HNRNPC, HOPX, HOXA2, HOXC10, HOXC11,
HOXD13, HPD, HSPA6, HSPB6, HTR3E, HTR6, HVCN1, HYLS1, HYOU1, ICAM2, ID3, IDUA, IFIT1, IFIT2, IFIT3, IFITM10, IGF2, IGFBP2, IGFBP5, IGFBP7, IGSF9B, IL17D, IL17RD, IL18, IL32,
IL7, IL7R, ILDR2, INCA1, INHBA, INPP5D, IQGAP2, IQSEC2, IRF5, IRS2, ISYNA1, ITGA1, ITGA11, ITGA6, ITGA8, ITPKB, IZUMO4, JAG2, JAK3, JAKMIP2, JAM3, JHY, JMY, JPH2, KALRN,
KAZN, KCNA6, KCNAB2, KCNB1, KCND1, KCNE4, KCNIP2, KCNQ2, KCNQ4, KCNQ5, KCTD13, KDM5B, KDM6B, KIRREL3, KIT, KLF9, KRABD2, KRT7, KRT80, KRT81, KRT83, KRT86, KSR2, L1CAM, LAMA2,
LAMA4, LAMA5, LASP1NB, LBHD1, LBP, LCNL1, LGALS3, LGALS9C, LHFPL3, LHX5, LIMCH1, LIMS2, LINC02560, LINC02610, LINGO2, LIPC, LIPH, LMF1, LMNTD2, LMO2, LMTK3, LOX, LOXL3, LOXL4, LPAR1,
LRP5, LRRC56, LRRC8D, LRRTM1, LTBR, LTC4S, LUM, LYPD3, LYPD6, LYPD6B, LZTS1, LZTS3, M1AP, MACIR, MAEL, MAGEB6, MAGEC1, MAGED4, MAGED4B, MAGEH1, MAN1C1, MAN2B2, MANBA, MANSC1, MAP7,
MAPK10, MARCKSL1, MARVELD1, MATN2, MBOAT1, MBOAT2, MBTPS1, MCAM, MCOLN2, MCTP2, MDGA1, MDK, MELTF, MEST, METAP2, MGAT5B, MICA, MITF, MMAB, MMP24, MNMIP1, MPP7, MRAS, MRC2, MROH2B,
MROH8, MSX2, MT1A, MTMR11, MUC13, MX2, MXI1, MYBPH, MYCBP2, MYL5, MYLIP, MYO15A, MYO1F, MYOD1, MYOG, MZF1, NADK2, NANOS1, NATD1, NCKAP5L, NDRG4, NECTIN4, NEDD4L, NEO1, NFE2L1,
NGFR, NHLH1, NID1, NISCH, NKAPD1, NKIRAS2, NKPD1, NKX2-6, NLGN1, NLGN2, NLRX1, NMRAL1, NMRK2, NMT2, NOG, NOL4L, NOTUM, NPDC1, NPEPL1, NPHP3, NPIPA2, NPIPA8, NPIPB9, NPRL2, NR4A2,
NRSN2, NRXN1, NTF3, NUCB2, NUPR1, NXF3, NXPH3, OAS1, OAS2, ODAD2, OLAH, OLFML2B, OPRL1, OR2T12, OR5AS1, OR8B8, OSBPL2, OXCT2, OXTR, P3H1, P3H2, PADI2, PALM3, PARP10, PARP14,
PARP8, PCDH10, PCDH7, PCDHB13, PCDHB14, PCDHB15, PCDHB3, PCDHB4, PCDHB5, PCDHB6, PCDHB7, PCDHB9, PCDHGA12, PCDHGA7, PCED1A, PCED1B, PCSK1N, PCSK4, PCSK7, PCYT2, PDCD4, PDE10A, PDE1A, PDE4A, PDE4C,
PDE5A, PDGFD, PDGFRA, PDGFRB, PDIA5, PDK3, PDK4, PELI2, PERM1, PHLDB1, PHYKPL, PID1, PIGZ, PIK3AP1, PIK3IP1, PKD1L1, PKNOX2, PLA2G1B, PLA2G4B, PLAAT3, PLCD4, PLEKHG3, PLK2, PLXDC2, PLXNA3,
PLXNB3, PLXND1, PMEL, PMS2, PNISR, PNKD, PNMA2, PNOC, POFUT2, POMT1, POTEC, PPFIA4, PPM1K, PPM1L, PPP1R13L, PPP1R3F, PPP1R9B, PRDM11, PRDM6, PRICKLE1, PRKRIP1, PROCA1, PROSER2, PRPH2, PRR16,
PRRT2, PRSS23, PRSS27, PRTG, PSG8, PSG9, PTCH2, PTCHD4, PTK7, PTPRF, PTPRM, PTPRS, PYCARD, PYGL, PYROXD2, QPRT, QSOX1, RAB11FIP1, RAB15, RAB43, RADIL, RAMP1, RAP1GAP2, RAPGEF3, RARB,
RARRES1, RASA4, RASA4B, RASAL3, RASD1, RASGRF2, RASL10B, RBCK1, RBM7, RBMS3, RBP4, RBPMS2, RCN3, RCOR2, RELL2, REXO2, RFLNB, RGL3, RGMB, RGS22, RHCE, RIMBP2, RIPPLY3, RNASEL, RNF150,
RNF152, RNF214, RNF26, RNF43, ROBO3, ROS1, RPH3AL, RSPO2, RSPO3, RTL5, RTP4, RXFP1, S100A7, SAMD11, SARDH, SATB1, SC5D, SCAMP5, SCARA5, SCARF1, SCARF2, SCG2, SCGB2B2, SCGB3A2, SCN9A,
SDC3, SECTM1, SEL1L3, SEMA4D, SEMA4G, SEMA5A, SEPTIN6, SERINC2, SERPINE2, SESN3, SFRP2, SFRP4, SGSH, SGSM2, SHC4, SHOX2, SIDT2, SIK2, SIPA1L1, SIRAL1, SIX1, SLC12A5, SLC22A17, SLC25A23, SLC25A29,
SLC2A5, SLC2A6, SLC2A9, SLC31A1, SLC38A10, SLC38A4, SLC49A3, SLC4A11, SLC4A3, SLC7A2, SLC7A4, SLC9A5, SLCO1B1, SLCO1B3, SLCO1B3-SLCO1B7, SLFN11, SLFN14, SMIM1, SMOX, SNAI1, SNAI3, SNCA, SNCAIP, SNED1, SNN,
SNTB1, SNTG2, SNX10, SOBP, SOCS2, SOD2, SORCS3, SORT1, SOWAHA, SOWAHC, SOX18, SOX9, SP7, SPARC, SPATA31C2, SPEM2, SPEM3, SPG7, SPPL2B, SPTB, SRGN, SRMS, SRPRA, SSX1, ST3GAL3,
ST3GAL4, STAG3, STAT3, STAT5A, STC2, STIM1, STING1, STOM, STT3A, STX6, STXBP2, STYXL2, SULF2, SULT1A1, SUSD1, SUSD2, SVOP, SYN1, SYNGR1, SYNPO2, SYT1, SYT15B, SYT8, SYTL5, TAGLN,
TAS1R3, TAS2R14, TBC1D16, TBKBP1, TCEA3, TCIM, TDRP, TERF1, TET1, THSD4, THY1, THYN1, TIMP2, TIRAP, TLCD2, TLCD5, TLE4, TLR3, TLX2, TMEM106A, TMEM117, TMEM129, TMEM130, TMEM132B, TMEM151A,
TMEM178B, TMEM190, TMEM215, TMEM25, TMEM35A, TMEM37, TMPRSS11A, TNFAIP2, TNFRSF10C, TNFRSF14, TNFRSF19, TNFRSF21, TNK1, TNNT3, TNRC6C, TNS4, TP53, TP53INP2, TP63, TPCN1, TPM2, TRABD2B, TRAFD1, TRANK1, TRAPPC4,
TRIB3, TRIM54, TSKU, TSPYL2, TSSK3, TTBK2, TTC3, TUB, TUSC3, TXNRD3, UACA, UBA7, UBE2H, UGT1A1, UGT1A10, UGT1A4, UGT1A7, UGT1A8, ULBP2, UNC5C, USP28, USP43, UXS1, VAMP1, VASN,
VAX2, VCX3B, VGLL2, VPS39, VPS9D1, VSX1, VTN, VWA5A, VWA5B2, WDR93, WFDC6, WFDC8, WFS1, WHRN, WNK4, WNT10A, WNT5B, XAF1, XKR4, XKR6, YDJC, YPEL1, ZBTB20, ZBTB44, ZBTB46,
ZFP14, ZFP90, ZFYVE28, ZG16B, ZKSCAN1, ZMAT1, ZNF112, ZNF28, ZNF302, ZNF311, ZNF320, ZNF331, ZNF354B, ZNF415, ZNF423, ZNF44, ZNF488, ZNF506, ZNF517, ZNF518B, ZNF528, ZNF562, ZNF563, ZNF578, ZNF607,
ZNF613, ZNF629, ZNF658, ZNF671, ZNF761, ZNF785, ZNF816, ZNF827, ZNF845, ZNF846, ZNF888, ZP2

Decreased expression (1433):
AATF, ABCA5, ABCB7, ABCC2, ABCF2, ABHD11, ABHD6, ABR, ACLY, ACO2, ACOX2, ACP5, ACP7, ACTL8, ADAM19, ADAM23, ADAMTS2, ADAMTS4, ADCY8, ADGRF4, ADGRG1, ADGRG4, ADH5, ADO, ADORA2A,
ADPRHL1, ADSL, ADTRP, AEN, AFF3, AGBL1, AGPAT4, AHSA1, AIF1L, AKAP1, AKR1B10, AKR1C1, AKR1C2, AKT3, ALAS1, ALG12, ALG5, ALK, ALKBH3, ALOXE3, ALPL, AMDHD2, AMOT, AMPH, ANK2,
ANKRD29, ANKRD54, AP1B1, AP1M1, APBA1, APBA2, APEH, APEX1, APOBEC3B, AQP9, ARAP2, ARAP3, ARC, ARF1, ARHGEF2, ARL2BP, ARMC6, ARMCX4, ARPC1A, ARPC5L, ARPIN-AP3S2, ARRB1, ARV1, ASB1, ASCC2,
ASF1B, ASNS, ATAD3A, ATG3, ATG4A, ATG7, ATIC, ATP1A3, ATP1A4, ATP5F1B, ATP5F1C, ATP5MC1, ATP5MC3, ATP5PB, ATP6V1B2, ATP6V1C1, ATP6V1D, ATP6V1E1, ATPAF1, ATPSCKMT, ATXN10, AUNIP, AUP1, AURKA, AURKB,
AXL, BAALC, BATF3, BAZ1B, BCAS2, BCCIP, BCL11B, BCL2L12, BCL2L13, BCL7A, BCR, BCS1L, BEX2, BHLHE40, BIN2, BMP6, BMPER, BMS1, BNC2, BOLA3, BOP1, BPGM, BRD1, BRINP1, BTG3,
BUB1B-PAK6, BUB3, BYSL, BZW2, C11orf21, C1orf198, C1orf74, C1QBP, C1QTNF2, C22orf39, C2CD2, C7orf57, C8orf33, C8orf48, C8orf88, C9orf40, CABIN1, CALM2, CAP1, CAPN2, CAPN6, CAPZA1, CARD10, CARS2, CBR3,
CBX7, CCDC117, CCDC134, CCDC74A, CCDC74B, CCDC86, CCDC97, CCNB1, CCNB2, CCND1, CCND3, CCNI, CCT3, CCT4, CCT5, CCT7, CCT8, CD19, CD2, CD22, CD274, CD6, CDC123, CDC20, CDC25C,
CDC45, CDC6, CDCA4, CDCA5, CDCA7, CDCA7L, CDCA8, CDH24, CDK4, CDKAL1, CDKN3, CDT1, CDV3, CELSR1, CENPA, CENPH, CENPM, CENPP, CENPU, CENPW, CEP15, CEP78, CERK, CFAP161, CHAF1A,
CHAF1B, CHCHD10, CHCHD3, CHD1L, CHKB, CHL1, CHN1, CHRAC1, CHRDL1, CHRNA9, CHST10, CHST2, CIAO1, CIAO2A, CIAPIN1, CIBAR1, CKS1B, CKS2, CLCN5, CLDN14, CLDN24, CLIC1, CLN6, CLSPN, CLSTN2,
CMC2, CMSS1, CNBP, CNGA3, CNOT10, CNOT9, CNTN1, COG2, COL22A1, COMT, COPS3, COPS4, COPS6, COPS7B, COQ3, CORO1A, CORO1C, CORO2B, COX20, CPEB1, CPOX, CPPED1, CRKL, CRPPA, CS,
CSDE1, CSF1R, CSF3, CSNK1A1, CSNK1E, CSRNP1, CSRP1, CSTA, CSTB, CT45A10, CT83, CTAG2, CTNNA2, CTNNAL1, CTNND2, CTPS1, CTPS2, CTSK, CTSL, CXCL1, CXCL14, CXXC1, CYB5A, CYCS, CYFIP1,
CYFIP2, CYP2J2, CYRIA, DAB2IP, DAGLB, DAW1, DAZAP1, DCAF15, DCAF8, DCLRE1B, DCTPP1, DDB2, DDTL, DDX1, DDX18, DDX19A, DDX39A, DDX3Y, DDX56, DEFB105A, DERA, DESI2, DGAT2, DGCR6L, DGCR8,
DHCR24, DHRS3, DHRS9, DIRAS1, DKC1, DLST, DMAC2, DMBX1, DMKN, DMRT2, DNAAF3, DNAAF5, DNAH10, DNAJB1, DNAJB5, DNAJC11, DNAJC15, DNAJC9, DNALI1, DNM1, DOK5, DPF1, DPF3, DPH5, DPP9,
DRGX, DTL, DTNA, DUS1L, DUS3L, DUS4L-BCAP29, DUSP18, DUSP3, DUSP5, DUSP6, DUSP7, DUT, DUX4, DYRK3, E2F1, E2F2, E2F4, EBNA1BP2, EDNRB, EEF1B2, EEF2, EEF2KMT, EEPD1, EFHD2, EFNB2,
EHD1, EIF1AD, EIF1AY, EIF1B, EIF2B1, EIF2B2, EIF2B3, EIF2D, EIF2S1, EIF2S3, EIF3C, EIF3D, EIF3H, EIF3K, EIF3L, EIF4A1, EIF4A3, EIF4E, EIF4ENIF1, EIF4G2, EIF4H, EIF5, ELAC2, ELAPOR1, ELAVL1,
ELMO1, ELMOD1, EMILIN2, EMP1, EPHA10, EPRS1, ERC2, EREG, ERG, ERRFI1, ERVK3-1, ESS2, ETF1, ETHE1, EVI2A, EWSR1, EXO1, EXOSC2, EXOSC3, EXOSC5, EXOSC8, EYA1, F3, FABP6, FAH,
FAM131C, FAM133A, FAM167A, FAM170B, FAM216A, FAM241A, FAM3B, FAM81A, FANCE, FARP1, FARSA, FARSB, FASTKD2, FBLN5, FBXL16, FBXO17, FBXO45, FBXO7, FCRLB, FDPS, FEN1, FERMT3, FHAD1, FIG4, FIRRM,
FLAD1, FMNL3, FOXD1, FOXG1, FOXR2, FRMD4A, FSD1, FTSJ1, FXN, G0S2, GABRA2, GAD1, GAGE12E, GALC, GALNT2, GALNT6, GARS1, GATAD2A, GCSAML, GDI2, GDPD3, GEMIN6, GGA1, GGT1, GHITM,
GHR, GINS2, GJA5, GJB2, GLOD4, GLRX3, GLUL, GLYATL1, GMEB1, GMPS, GNAI3, GNAZ, GNPDA1, GOLGA7B, GOLT1A, GOT2, GPAM, GPAT3, GPATCH4, GPKOW, GPN1, GPR85, GPSM2, GRAP2, GRB10,
GRB14, GREB1, GRK3, GRWD1, GSG1, GSTM4, GSTO1, GTF2F2, GTPBP1, GTPBP3, GTSE1, GUCD1, GYG1, H1-3, H1-4, H1-5, H2AC11, H2AC12, H2AC14, H2AC20, H2AC21, H2AZ1, H2AZ2, H2BC3, H2BC6,
H3-3B, HACD3, HADH, HAGHL, HAPLN3, HAPSTR1, HAT1, HAUS4, HAUS5, HAUS8, HCCS, HCLS1, HEATR3, HIC2, HID1, HIF3A, HIRA, HIVEP3, HKDC1, HMCN2, HMGA1, HMGA2, HMGB3, HMGXB3, HMGXB4,
HMOX1, HNRNPA0, HNRNPA1, HNRNPAB, HNRNPH1, HNRNPK, HNRNPL, HNRNPM, HNRNPU, HNRNPUL1, HOMER2, HOXD11, HOXD8, HPCAL4, HPS4, HRK, HS3ST2, HS3ST3A1, HSCB, HSP90AA1, HSP90AB1, HSPA12A, HSPA1B, HSPA8, HSPB7,
HSPE1, HYDIN, IARS2, IBA57, ICMT, IDH3A, IER2, IFI44, IFT27, IGFL2, IKBKE, IL13RA2, IL17RA, IL1B, IL1RN, IL24, IL36A, IL36B, IL36RN, IL38, IL6, IL6R, ILF2, ILF3, ILKAP,
IMMT, IMPDH2, INSIG1, INSYN2A, INTS12, INTS7, IPO4, IPO5, IPO9, IPPK, IRAK1, IRF2BPL, ISCA1, ITGAX, ITGB3, ITK, ITPK1, ITPRIP, IVNS1ABP, JARID2, JMJD4, JMJD8, JOSD1, KARS1, KBTBD11,
KCNC4, KCNG1, KCNH8, KCNK6, KCNN2, KCNQ3, KCNS3, KCTD5, KCTD8, KDM5D, KHDRBS1, KHNYN, KHSRP, KIAA0040, KIAA0930, KIAA1549L, KIF20B, KIF21B, KIF22, KIF26B, KIF2C, KIF3C, KIFC1, KLF13, KLHL21,
KLHL38, KPNA2, KPNB1, KRABD1, KREMEN1, KRT3, KRT75, KRT79, KRT82, KRTAP11-1, KY, L3MBTL2, L3MBTL4, LAD1, LANCL2, LARGE1, LARS2, LAS1L, LAYN, LCN9, LDHB, LDLR, LDOC1, LHX6, LIF,
LIMK1, LIMS1, LOC102724428, LONRF3, LPXN, LRATD2, LRCH2, LRFN5, LRIG1, LRP12, LRR1, LRRC59, LRRC8E, LRRN1, LSAMP, LSM1, LSM6, LSM8, LTAP1, LTBP1, LTBP3, LYSET, LZTR1, M6PR, MACROH2A1,
MAD2L1, MAD2L1BP, MAF, MAFF, MAGEA1, MAGEA3, MAGEA6, MAGEC2, MAGOHB, MAIP1, MAPK1, MAPK8IP2, MAPK9, MAPKAP1, MAPKAPK3, MARCHF3, MARS1, MBNL3, MCAT, MCF2L, MCM3, MCM4, MCM5, MCM6, MCM7,
MCTP1, MCTS1, MCUR1, MED15, MED27, MED29, MED6, MED8, MEI1, MEMO1, METTL17, METTL2A, METTL2B, METTL9, MFAP2, MFF, MFN2, MGST1, MICALL1, MINDY4, MIPEP, MIURF, MIX23, MKKS, MKS1,
MLH1, MLXIPL, MMADHC, MMP12, MND1, MOK, MON1A, MORC1, MORC2, MPHOSPH6, MPPE1, MPV17, MREG, MRGPRF, MRM2, MRPL10, MRPL13, MRPL15, MRPL18, MRPL21, MRPL35, MRPL39, MRPL40, MRPL45, MRPL46,
MRPL47, MRPL50, MRPL58, MRPL9, MRPS10, MRPS11, MRPS18B, MRPS2, MRPS23, MRPS27, MRPS30, MRPS35, MRPS7, MRPS9, MRTFA, MRTO4, MTARC2, MTCH2, MTFP1, MTHFD1, MTHFD2L, MTMR14, MTMR3, MTSS1, MYH9,
MYO1E, MYOZ2, NACA, NACC1, NADK, NAGA, NAGS, NALCN, NCAM1, NCAPG, NCAPH, NCAPH2, NCOR2, NCSTN, NDC1, NDN, NDST1, NDUFA6, NDUFA9, NDUFAB1, NDUFAF4, NDUFS3, NECAB2, NEK2, NF2,
NFU1, NGDN, NHEJ1, NIPAL4, NIPSNAP1, NLGN4X, NLRP12, NLRP2B, NLRP3, NME1, NNT, NOC2L, NOL12, NOL7, NOLC1, NONO, NOP16, NOP56, NOP9, NOTCH4, NPBWR1, NPM3, NPTX1, NPTXR, NR0B1,
NR2C2AP, NRIP3, NRROS, NSMAF, NSMCE4A, NT5E, NTRK3, NUBP2, NUDT19, NUDT5, NUMB, NUP133, NUP35, NUP50, NUP62, NUP85, NUP88, NUP93, NVL, ODAD3, OLFML3, ORC5, OSBP2, OSBPL6, OTUB2,
OXA1L, P2RY8, PA2G4, PABPC1, PABPC4, PACC1, PACSIN2, PADI3, PAFAH1B3, PAICS, PAPSS2, PAQR4, PAQR5, PARP1, PARP2, PASD1, PBDC1, PBX3, PCDH15, PCDH20, PCDHGA4, PCDHGA9, PCDHGC5, PCLAF, PCNA,
PCTP, PDCD2, PDCD5, PDE2A, PDE4B, PDHA1, PDXP, PDZRN3, PEA15, PES1, PEX19, PEX26, PFAS, PGAM4, PGBD5, PGRMC1, PHB2, PHF21B, PHF5A, PI3, PI4KA, PICK1, PIGH, PIM3, PIMREG,
PISD, PITPNB, PITPNC1, PITRM1, PITX1, PKDCC, PKMYT1, PKN1, PKP1, PLAUR, PLCB1, PLCL2, PLCXD1, PLEK2, PLEKHG4, PLGRKT, PLIN4, PLK1, PLPBP, PLPP2, PLXNB2, PMM1, PNLIPRP3, PNPLA3, PNPO,
POC1A, POLA2, POLD1, POLD3, POLDIP3, POLE2, POLE3, POLR1B, POLR1G, POLR2F, POLR3A, POLR3H, POP7, PORCN, POSTN, POU2F2, PPAN-P2RY11, PPARG, PPARGC1B, PPFIBP2, PPIL1, PPIL2, PPM1F, PPM1G, PPP1R14C,
PPP1R7, PPP2CA, PPP2R5A, PPP2R5D, PPP5C, PPP6R1, PPP6R2, PPY, PRADC1, PRDM12, PRELID1, PREX1, PRIM1, PRKAG1, PRKAR2A, PRKCA, PRKCD, PRLR, PRMT5, PRPF19, PRPF38B, PRR11, PRR14L, PRSS12, PRSS22,
PRXL2A, PSAT1, PSG4, PSMA1, PSMA2, PSMA5, PSMB2, PSMB5, PSMC3IP, PSMC4, PSMC6, PSMD1, PSMD11, PSMD2, PSMD6, PSMD8, PSME3, PSMG1, PSRC1, PTBP1, PTDSS1, PTGDR, PTH1R, PTPN1, PTPN22,
PTTG1, PUDP, PXDN, PXMP2, PXMP4, PYDC1, QPCT, QTRT1, R3HCC1, RAB29, RAB35, RAB36, RAB38, RAB3D, RAB3GAP2, RAB3IL1, RAB6B, RAB7A, RAB7B, RAB8A, RABL2B, RAC2, RAD54L, RADX, RAET1E,
RAN, RANBP1, RANGAP1, RARG, RASA3, RASD2, RASSF3, RBFOX2, RBM14-RBM4, RBM22, RBM8A, RBMX, RBX1, RCC1, RCOR3, RDH13, RENBP, RETSAT, REXO5, RFC2, RFC4, RFC5, RFFL, RFT1, RFTN1,
RFX8, RGS20, RGS3, RHBDL2, RHEB, RHOB, RHPN2, RIPOR3, RNASE1, RNASE7, RNASEH2A, RNF112, RNF114, RNF144A, RNF182, RNF185, ROPN1B, RPL14, RPL22L1, RPL26L1, RPL3, RPL7L1, RPP21, RPP30, RPS10-NUDT3,
RPS18, RPS7, RRAGD, RRM1, RRM2, RRP15, RRP36, RRP7A, RRP8, RSU1, RTCA, RTCB, RTL10, RTL6, RTN4, RTN4R, RTRAF, RXFP2, RYR2, S100Z, S1PR3, SAAL1, SAE1, SAGE1, SALL2,
SAMM50, SAP30, SAPCD2, SARS1, SBDS, SBF1, SBSN, SCARA3, SCCPDH, SCO2, SCUBE3, SDCCAG8, SDHB, SEC14L2, SEC22C, SEMA7A, SERBP1, SERPIND1, SERPINE1, SERTM2, SETBP1, SF3A1, SF3A3, SFI1, SFMBT2,
SFPQ, SFSWAP, SFXN3, SFXN4, SGO1, SH2B3, SH3BP5, SH3BP5L, SHANK1, SHC1, SHC3, SHISAL1, SHMT1, SHMT2, SHQ1, SIGLEC15, SIGMAR1, SIRAL2, SIRPA, SIRT2, SIVA1, SKA1, SKA2, SKA3, SLBP,
SLC16A6, SLC20A1, SLC22A4, SLC25A12, SLC25A15, SLC25A17, SLC25A19, SLC25A3, SLC25A5, SLC27A4, SLC29A1, SLC35B4, SLC35E4, SLC35F2, SLC43A3, SLC5A6, SLC6A17, SLC7A5, SLCO3A1, SLCO4A1, SLCO5A1, SLIRP, SLIT3, SMAGP, SMAP2,
SMARCB1, SMARCD1, SMOC1, SMPD4, SMTN, SMTNL2, SMU1, SMYD2, SMYD3, SNAI2, SNAP29, SNAP47, SNCB, SNRNP40, SNRPD2, SNRPD3, SNU13, SNX2, SORBS2, SORCS2, SORD, SOS1, SOX17, SP140, SP6,
SPC24, SPC25, SPECC1L, SPHK1, SPINK1, SPNS1, SPOCD1, SPRED2, SPRING1, SPTLC3, SQOR, SREBF2, SRF, SRFBP1, SRGAP2, SRP68, SRRD, SRRM5, SRRT, SRSF1, SRSF7, SRXN1, SSBP1, SSBP3, SSR3,
SSRP1, SSX2, SSX2B, ST13, ST7L, STARD7, STARD8, STEAP1, STEAP1B, STK17A, STK24, STK35, STMN1, STUM, STX1B, STX2, STXBP6, SUCLG1, SULT1C4, SUN2, SURF2, SUV39H1, SYNCRIP, TAF5L, TAMM41,
TANGO2, TATDN3, TBC1D10A, TCF19, TCF20, TCN2, TCOF1, TCP1, TDP1, TDRD7, TEDC2, TENM4, TESPA1, TEX261, TEX30, TFAP4, TFB2M, TFDP1, TFIP11, TFPI2, THAP7, THOC5, TIAM1, TIMM17A, TIMM21,
TIMM23, TIMM50, TIMM8A, TIMM9, TIPIN, TJP2, TM4SF19, TMCC3, TMEM126A, TMEM171, TMEM184B, TMEM200B, TMEM200C, TMEM255B, TMEM273, TMEM70, TMEM86A, TMEM98, TMOD2, TMSB15B, TMTC4, TMX2, TMX4, TNFRSF11A, TNFRSF12A,
TNFRSF1B, TNNC1, TNPO3, TNS1, TOB2, TOE1, TOMM22, TOMM34, TOMM40, TOMM40L, TOP3B, TOX4, TP53RK, TPK1, TPM4, TPPP3, TRABD, TRAF7, TRIM11, TRIML2, TRIOBP, TRIP10, TRIP13, TRMT2A, TRMU,
TSC22D1, TSFM, TSGA10IP, TSHZ2, TSPAN13, TSPAN7, TTC12, TTC13, TTC29, TTC38, TTC4, TTC7A, TTL, TTLL12, TTYH3, TUBA3C, TUBAL3, TUBG1, TXN2, TXNL4B, TYK2, TYMS, TYRO3, U2AF2, UBAP2,
UBE2C, UBE2G2, UBE2L3, UBE2T, UBR7, UCHL3, UCK2, UFD1, UHRF1, UMPS, UNG, UPP1, UQCR10, UQCRC2, UQCRFS1, USP12, USP39, UTP18, UTP25, UTP4, VAC14, VANGL1, VAPA, VARS1, VCX,
VDAC2, VDR, VEGFA, VGF, VIM, VMA12, VPS16, VPS33A, VRK1, VSIR, VSTM4, VTA1, WARS2, WASF3, WBP11, WDFY2, WDR33, WDR5, WDR55, WDR74, WDR76, WDR77, WFIKKN2, WNT7B, WNT9A,
WSB2, XBP1, XPNPEP3, XRCC1, XRCC6, YARS1, YARS2, YOD1, YWHAH, YWHAQ, YY1, ZBED4, ZC3H7B, ZC3HC1, ZDHHC6, ZFAND2B, ZMYND8, ZNF175, ZNF256, ZNF266, ZNF281, ZNF287, ZNF30, ZNF32, ZNF410,
ZNF440, ZNF496, ZNF536, ZNF584, ZNF706, ZNF71, ZNF792, ZWINT
